# LJP005 A375 24H-mitoxantrone-0.12

Organism: Homo sapiens
Source: Enrichr library LINCS L1000 Chem Pert
Set type: genes differentially expressed after treatment with a drug or compound
Resource: https://clue.io/

Up-regulated or higher (145):
- ABCA1 (ATP binding cassette subfamily A member 1)
- ACBD3 (acyl-CoA binding domain containing 3)
- ACKR3 (atypical chemokine receptor 3)
- AEN (apoptosis enhancing nuclease)
- AHNAK2 (AHNAK nucleoprotein 2)
- AKAP8L (A-kinase anchoring protein 8 like)
- ANKRA2 (ankyrin repeat family A member 2)
- AREG (amphiregulin)
- ASCC3 (activating signal cointegrator 1 complex subunit 3)
- ASS1 (argininosuccinate synthase 1)
- ATF3 (activating transcription factor 3)
- AVPI1 (arginine vasopressin induced 1)
- BAX (BCL2 associated X, apoptosis regulator)
- BHLHE41 (basic helix-loop-helix family member e41)
- BLCAP (BLCAP apoptosis inducing factor)
- BTG1 (BTG anti-proliferation factor 1)
- BTG2 (BTG anti-proliferation factor 2)
- CADM1 (cell adhesion molecule 1)
- CCL20 (C-C motif chemokine ligand 20)
- CCND2 (cyclin D2)
- CD55 (CD55 molecule (Cromer blood group))
- CDC42BPA (CDC42 binding protein kinase alpha)
- CDKN1A (cyclin dependent kinase inhibitor 1A)
- CES2 (carboxylesterase 2)
- CFLAR (CASP8 and FADD like apoptosis regulator)
- CHIC2 (cysteine rich hydrophobic domain 2)
- CLEC2B (C-type lectin domain family 2 member B)
- COL4A5 (collagen type IV alpha 5 chain)
- COL9A2 (collagen type IX alpha 2 chain)
- CTSS (cathepsin S)
- CXADR (CXADR cell adhesion molecule)
- CYB5R1 (cytochrome b5 reductase 1)
- CYLD (CYLD lysine 63 deubiquitinase)
- DDB2 (damage specific DNA binding protein 2)
- DLK1 (delta like non-canonical Notch ligand 1)
- DNAJB2 (DnaJ heat shock protein family (Hsp40) member B2)
- DSP (desmoplakin)
- DUSP1 (dual specificity phosphatase 1)
- DUSP14 (dual specificity phosphatase 14)
- DUSP5 (dual specificity phosphatase 5)
- DYRK3 (dual specificity tyrosine phosphorylation regulated kinase 3)
- EFNB2 (ephrin B2)
- EGR1 (early growth response 1)
- EGR3 (early growth response 3)
- F11R (F11 receptor)
- FAS (Fas cell surface death receptor)
- FCGBP (Fc gamma binding protein)
- FDXR (ferredoxin reductase)
- FHL2 (four and a half LIM domains 2)
- FNDC3B (fibronectin type III domain containing 3B)
- FOS (Fos proto-oncogene, AP-1 transcription factor subunit)
- GADD45A (growth arrest and DNA damage inducible alpha)
- GAGE3
- GDF15 (growth differentiation factor 15)
- GNA15 (G protein subunit alpha 15)
- GOLGA8A (golgin A8 family member A)
- GOLGA8B (golgin A8 family member B)
- H1-2 (H1.2 linker histone, cluster member)
- H2AC6 (H2A clustered histone 6)
- H2BC12 (H2B clustered histone 12)
- H2BC12L (H2B clustered histone 12 like)
- H2BC5 (H2B clustered histone 5)
- HLA-DQA1 (major histocompatibility complex, class II, DQ alpha 1)
- HSPA4L (heat shock protein family A (Hsp70) member 4 like)
- IER5 (immediate early response 5)
- IGFBP3 (insulin like growth factor binding protein 3)
- IL1B (interleukin 1 beta)
- INPP1 (inositol polyphosphate-1-phosphatase)
- INPP5D (inositol polyphosphate-5-phosphatase D)
- ISG20 (interferon stimulated exonuclease gene 20)
- ITGA3 (integrin subunit alpha 3)
- ITGAV (integrin subunit alpha V)
- JAG1 (jagged canonical Notch ligand 1)
- JUNB (JunB proto-oncogene, AP-1 transcription factor subunit)
- KCNMA1 (potassium calcium-activated channel subfamily M alpha 1)
- KCTD5 (potassium channel tetramerization domain containing 5)
- KDM5B (lysine demethylase 5B)
- KIZ (kizuna centrosomal protein)
- KLF4 (KLF transcription factor 4)
- KLF5 (KLF transcription factor 5)
- KRT14 (keratin 14)
- KRT17 (keratin 17)
- LAMB3 (laminin subunit beta 3)
- LAMC2 (laminin subunit gamma 2)
- LIMK2 (LIM domain kinase 2)
- LRRN3 (leucine rich repeat neuronal 3)
- MAF (MAF bZIP transcription factor)
- MAFF (MAF bZIP transcription factor F)
- MCL1 (MCL1 apoptosis regulator, BCL2 family member)
- MDM2 (MDM2 proto-oncogene)
- MIR22HG (MIR22 host gene)
- MTSS1 (MTSS I-BAR domain containing 1)
- N4BP2L2 (NEDD4 binding protein 2 like 2)
- NEAT1 (nuclear paraspeckle assembly transcript 1)
- NR4A2 (nuclear receptor subfamily 4 group A member 2)
- NR4A3 (nuclear receptor subfamily 4 group A member 3)
- ODC1 (ornithine decarboxylase 1)
- ODR4 (odr-4 GPCR localization factor homolog)
- PEG3 (paternally expressed 3)
- PELI1 (pellino E3 ubiquitin protein ligase 1)
- PHLDA3 (pleckstrin homology like domain family A member 3)
- PLK3 (polo like kinase 3)
- PMAIP1 (phorbol-12-myristate-13-acetate-induced protein 1)
- PTBP2 (polypyrimidine tract binding protein 2)
- PTN (pleiotrophin)
- PTP4A1 (protein tyrosine phosphatase 4A1)
- RELB (RELB proto-oncogene, NF-kB subunit)
- RGS1 (regulator of G protein signaling 1)
- RIOK3 (RIO kinase 3)
- ROBO1 (roundabout guidance receptor 1)
- RPS27L (ribosomal protein S27 like)
- RRP12 (ribosomal RNA processing 12 homolog)
- RSL1D1 (ribosomal L1 domain containing 1)
- SAMSN1 (SAM domain, SH3 domain and nuclear localization signals 1)
- SAT1 (spermidine/spermine N1-acetyltransferase 1)
- SCG5 (secretogranin V)
- SERPINB5 (serpin family B member 5)
- SESN1 (sestrin 1)
- SLC30A1 (solute carrier family 30 member 1)
- SNAI2 (snail family transcriptional repressor 2)
- SOX9 (SRY-box transcription factor 9)
- SUPT7L (SPT7 like, STAGA complex subunit gamma)
- TBX3 (T-box transcription factor 3)
- TENT5A (terminal nucleotidyltransferase 5A)
- TGFA (transforming growth factor alpha)
- TIGAR (TP53 induced glycolysis regulatory phosphatase)
- TKTL1 (transketolase like 1)
- TMEM59 (transmembrane protein 59)
- TNFAIP3 (TNF alpha induced protein 3)
- TNFRSF10B (TNF receptor superfamily member 10b)
- TNFRSF12A (TNF receptor superfamily member 12A)
- TNFSF4 (TNF superfamily member 4)
- TNIP1 (TNFAIP3 interacting protein 1)
- TP53I3 (tumor protein p53 inducible protein 3)
- TRIAP1 (TP53 regulated inhibitor of apoptosis 1)
- TRIM22 (tripartite motif containing 22)
- TRIM29 (tripartite motif containing 29)
- TSC22D3 (TSC22 domain family member 3)
- TUFT1 (tuftelin 1)
- UBFD1 (ubiquitin family domain containing 1)
- ZC3H12A (zinc finger CCCH-type containing 12A)
- ZMAT3 (zinc finger matrin-type 3)
- ZNF331 (zinc finger protein 331)
- ZNF432 (zinc finger protein 432)
- ZPR1 (ZPR1 zinc finger)

Down-regulated or lower (204):
NUCKS1, NUSAP1, DDAH2, ASF1B, LBR, BRCA1, EXO1, RNASEH2A, PSPH, DBF4, MCM6, DUT, MCM10, RFC2, SNX10, PRIM1, CDC20, MCUB, UBE2S, HNRNPA2B1, NDC80, PSRC1, CDC25B, COL5A2, YWHAE,
FANCI, GMNN, MICB, ALDH1A2, PHGDH, NEK2, LAPTM4B, SLC2A4RG, FEN1, TNNT1, KIF18B, RFC5, TUBA1A, RAD51AP1, CDC7, MCM2, KIF23, ANXA1, ANP32E, KIF14, OIP5, CALM3, LMNB2, PBK, NME4,
MCM7, CENPN, KPNA2, RAD51, AEBP1, KIFC1, FANCG, CEP55, TMEM97, MYBL1, RRM2, MSH2, PTTG1, H2AZ2, BUB1, RFC3, PRC1, ASPM, DCK, TBL1X, TROAP, TACSTD2, CDCA3, ENPP2, IGF2BP3,
MAD2L1, TACC1, RACGAP1, CDKN3, CHAF1A, RANBP1, STMN1, CENPE, DLGAP5, TUBB, TFPI, MELK, SKP2, ALCAM, CDK1, GTSE1, S100A12, AURKB, BUB1B, SORBS3, IMPA2, MSH6, FZD7, ARL6IP1, FHL1,
HMGB3, KIF20A, TIMELESS, TRIP13, ALDH1A1, YKT6, GINS1, HSD17B11, TACC3, TMEM109, KIF15, DEPDC1, MCM4, GINS2, CKS1B, CCNB2, CCNB1, PCLAF, NCAPH, PAFAH1B3, NSD2, CENPF, FOXM1, CDC6, PLK4,
DTL, APOBEC3B, DEK, HADH, PXMP2, TPX2, CENPU, GAL, MGP, NCAPG, CDT1, MDFIC, DNAJC9, MKI67, FSTL1, AURKA, CDC25A, UNG, NCAPG2, TK1, RAD54B, VRK1, HMGB1, DHFR, ZWINT,
NCAPD2, UBE2C, HMMR, ESPL1, TOP2A, CHEK1, LMNB1, BAZ1B, HMGB2, PIMREG, PAXIP1, SHCBP1, EFEMP1, FBXO5, SPAG5, VCAN, KIF4A, KCTD12, DSCC1, NRGN, CCNA2, HELLS, HJURP, KIF11, ECT2,
MCM5, CENPA, ADGRG6, CIT, TMPO, EFHD1, PLK1, POLE2, MYBL2, CDCA8, MEX3D, FGFR3, NETO2, TMSB15A, ANP32A, H2AX, HNRNPD, BIRC5, SEPHS1, RNF130, E2F8, USP1, NEIL3, SPC25, SPARC,
TTK, DPYSL2, CKAP2, MCM3
